Gene list: CPC004 HCC515 6H-raf1 kinase inhibitor i-10.0
Species: Homo sapiens
Database: Enrichr library LINCS L1000 Chem Pert
Set type: genes differentially expressed after treatment with a drug or compound
Resource: https://clue.io/

Up-regulated or higher (34):
- ADCY2 (adenylate cyclase 2)
- AMDHD2 (amidohydrolase domain containing 2)
- ARHGAP19 (Rho GTPase activating protein 19)
- ARHGAP28 (Rho GTPase activating protein 28)
- ATP11B (ATPase phospholipid transporting 11B (putative))
- CDK10 (cyclin dependent kinase 10)
- ECEL1 (endothelin converting enzyme like 1)
- FGFR4 (fibroblast growth factor receptor 4)
- GNL3L (G protein nucleolar 3 like)
- H2BC21 (H2B clustered histone 21)
- HNF4A (hepatocyte nuclear factor 4 alpha)
- IFT122 (intraflagellar transport 122)
- ISL1 (ISL LIM homeobox 1)
- ITSN1 (intersectin 1)
- KCNC3 (potassium voltage-gated channel subfamily C member 3)
- KHDRBS3 (KH RNA binding domain containing, signal transduction associated 3)
- KLHL22 (kelch like family member 22)
- MAP2K2 (mitogen-activated protein kinase kinase 2)
- MEIS3P1 (Meis homeobox 3 pseudogene 1)
- NBR1 (NBR1 autophagy cargo receptor)
- NCR3 (natural cytotoxicity triggering receptor 3)
- NRIP3 (nuclear receptor interacting protein 3)
- NSDHL (NAD(P) dependent 3-beta-hydroxysteroid dehydrogenase NSDHL)
- OGT (O-linked N-acetylglucosamine (GlcNAc) transferase)
- PGAM1 (phosphoglycerate mutase 1)
- PKP3 (plakophilin 3)
- PPID (peptidylprolyl isomerase D)
- PTPN13 (protein tyrosine phosphatase non-receptor type 13)
- RARB (retinoic acid receptor beta)
- ST3GAL6 (ST3 beta-galactoside alpha-2,3-sialyltransferase 6)
- TBC1D1 (TBC1 domain family member 1)
- TFPI (tissue factor pathway inhibitor)
- XBP1 (X-box binding protein 1)
- ZFAND5 (zinc finger AN1-type containing 5)

Down-regulated or lower (40):
ADCK2 AK2 AP3S2 APOC4 ARID3B ASB8 AVEN BBIP1 BLOC1S1 BTNL2 CACNB1 CASP10 CCL17 CD164 CD7 CHD7 CNOT3 CNOT8 CUL4B CUL9 DDX19A DPM2 GRB10 HLF ICAM1
IFI44L IGFBP1 IGFBP2 IKBKB ITCH ITGA8 KIF14 KYAT3 LIG3 LYRM1 MPC1 PDE4DIP PIGB POLB RPP38
